# Identification Nrf2 Regulated Genes GSE113519 1

Organism: Homo sapiens
Source: Enrichr library RNAseq Automatic GEO Signatures Human
Set type: genes differentially expressed between conditions of a GEO RNA-seq study

Up-regulated or higher (250):
ACO2, ACTA2, ADAM15, ADCY9, AGR2, ALDH3B1, ANXA4, APBA2, APEH, APH1B, APLP1, ARHGAP21, ARSD, ATP2A3, ATXN7L3B, B3GNT3, B4GALT1, BCL3, BCL7B, BICD2, BTBD2, C1orf116, C1QTNF6, C3, C9orf78,
CACNG6, CARD10, CASP7, CCDC80, CDC42EP3, CDH1, CDK16, CEACAM6, CEBPD, CEMIP, CGNL1, CHD3, CHMP3, CHST14, CLDN2, CLSTN1, CNOT12, CNTNAP3, CNTNAP3B, COL11A1, COL21A1, COL5A1, COL5A2, CREB3L2, CSK,
CTB-50L17.10, CTTN, CXCL1, CYP1B1, CYP2S1, DAG1, DDB2, DENND5A, DKK1, DLG3, DLG5, DNAJC22, ECE1, EHF, EIF3F, ELF3, ELFN2, EMC6, ENSA, ENTPD4, EPB41L1, EPB41L4A, ERLIN1, ERO1A, EVPL,
FAM107B, FAM234A, FAM32A, FBN1, FDXR, FKBP10, FLRT3, FOXP4, FZD8, G3BP2, GALNT4, GALNT5, GANAB, GLE1, GNAI2, GNG11, GOLGA2, GRB7, GSN, GTF3A, HDAC1, HOXB8, HSDL2, HSPA2, ICMT,
IDH2, IGFBP3, IGFBP4, IL1R1, ITGB4, JUP, KAT14, KCNN4, KDM2B, KHNYN, KIF13B, KIF1C, KLF13, KRT19, LARGE1, LBH, LGR6, LLGL2, LPP, LRATD2, LTBP1, MAGED1, MAP4K4, MARCKS, MED11,
MESD, MGAM, MGAT5B, MICAL2, MIMS2, MKNK2, MLEC, MMP24, MRC2, MRFAP1, MSRB3, MST1R, MTCL2, MUC1, MUC5B, MYLK, MYO15B, MYO18A, MYOM3, MYORG, NCSTN, NDUFS2, NEDD9, NFE2L1, NHSL3,
NOLC1, NOX1, NTN4, NUDCD3, OAS1, OGFR, OSBPL5, PADI2, PAN2, PCNX3, PDE8A, PDK4, PDSS2, PEG10, PFKL, PLXNB3, PMEPA1, PMVK, POLR2D, PPP1R14B, PPP1R9B, PSKH1, PTK2B, PTMS, R3HCC1,
RABL6, RASSF10, RBM15B, REEP5, RIN2, RPL26L1, RRBP1, SDC1, SEMA3B, SEMA4G, SEPTIN9, SERPINA3, SERPINH1, SETD7, SGCD, SGK1, SLC33A1, SLITRK6, SOCS6, SOX4, SREBF1, STK38, SYNGR2, TAF15, TBC1D10B,
TBC1D9B, TBL1X, TBX3, TCAF1, TCF3, TCOF1, TGFBR2, TGM2, THBD, THBS1, THSD7A, TK2, TLE5, TM4SF1, TM4SF4, TM7SF3, TMSB4X, TNFSF15, TNS3, TNS4, TOMM22, TP63, TPM4, TRAPPC9, TRIOBP,
TSC22D1, TTLL6, TUBA1A, UBP1, UNC13B, UNC45A, UPK3B, VCAN, VOPP1, WBP11, WIPF1, WIPI2, XPC, ZDHHC16, ZER1, ZFP36L2, ZFP90, ZFYVE21, ZKSCAN1, ZNF18, ZNF385A, ZNF618, ZNF629, ZNF664, ZW10

Down-regulated or lower (250):
MAFG, LRIG1, TRIO, CLDN1, SLC6A6, AKR1C1, ETS1, UNKL, CACYBP, COMMD2, SCML2, PGD, ANXA2, TXN, MGST1, NLN, FOSL1, EIF4EBP2, CCND3, FAM168B, KYNU, RESF1, UGCG, TMEM245, SLC35D1,
FA2H, GSR, SOD2, RPS6KB1, B4GALNT1, DRAP1, CBR1, CNOT6, TXNRD1, NRCAM, ECI2, LRP8, BAHCC1, CCDC85B, HMGA1, PMP22, USP14, RBM12, ASF1A, NRDC, L3HYPDH, NQO2, PPIF, RTEL1, WEE1,
TKT, SPDL1, TOR1B, RHOT1, HMGB1, NQO1, NEDD4, LRP12, FGD6, SRXN1, FBXO30, CLDN12, PPP2R1B, NFE2L2, GPAT3, WBP2, SUN1, PSPC1, LYAR, TFAM, TSKU, SEPTIN10, FTL, NUP58, BAG2,
NR0B1, UHMK1, CYP4F11, OSGIN2, TUBA4A, GPN1, TIMP4, RAI14, MAP3K14, RASSF3, AKR1C2, HMOX1, NPM1, LYSMD2, CCND1, LDAH, CPLX2, ID2, CHUK, FUBP3, DYNC1H1, SQSTM1, BMAL2, STARD7, KPNA3,
NXPE3, ABCA1, DOCK10, PPP4R3B, ANKRD30BL, RAD1, SSR1, SMIM13, TALDO1, CEBPB, AKR1B15, NAMPT, ALDH3A1, RRAS2, RRN3, GLO1, ALDH3A2, ASPH, HTATIP2, UGDH, USP12, STAT5B, AIFM2, BIRC3, ARL8B,
RP11-443P15.2, EPN2, KHSRP, FUS, STC2, SERTAD2, NUMBL, MRS2, AKR1C3, DCLRE1A, DUSP5, PBK, TRIM16L, RFFL, SLC3A2, TNPO1, CBFB, JMJD6, ZC3H12C, HSDL1, CES1, APAF1, LDHB, G6PD, NLGN2,
DDAH1, NEIL3, BNIP3, PHLDA2, XPOT, C11orf68, CIAO2B, TMEM170A, MLLT11, AMOTL2, ELK3, CTSL, NAP1L1, CCNG1, RBM14, F2RL2, SOCS3, IPO7, CEBPZ, TMEM64, FAM177A1, GCLC, DARS2, MAP2K1, SPP1,
GPRC5B, DCP1A, GFPT2, ABHD4, SRC, FLNB, NOL6, NFKBIE, ABCC2, ANP32B, UCHL1, ERGIC2, CACNA1G, CDV3, SPART, COA6, SFN, CHORDC1, COQ8A, TMEM14B, HJURP, ATXN10, FAM234B, LDHA, OSGIN1,
KRT7, PHF6, PUS1, TDP2, ENTPD7, LEO1, PANX2, GLA, MLX, SGTB, HMGN2, PRDX1, SET, NUCLEOLIN, MET, SOWAHC, PFN2, TRIM16, SRGN, RBM17, RBMS1, ISOC1, PFKP, ENO2, AKR1B10,
CA8, GCLM, HSP90B1, SLC7A11, CHML, SFXN1, DNTTIP2, AHNAK, PTGR1, UBE2S, FTH1, MYEOV, WDR43, WWTR1, ABCB6, HSPA1B, PIR, PPP4R3A, RBBP4, NFKB2, SLC7A5, RSPO3, TNRC6A, PSMA3, ANGPTL4

Study: GSE113519
